Organism: Homo sapiens
Source: Enrichr library LINCS L1000 Chem Pert
Set type: genes differentially expressed after treatment with a drug or compound
Resource: https://clue.io/

Up-regulated or higher (90):
- ABCC4 (ATP binding cassette subfamily C member 4 (PEL blood group))
- ABL1 (ABL proto-oncogene 1, non-receptor tyrosine kinase)
- ACP3 (acid phosphatase 3)
- ADAMTS1 (ADAM metallopeptidase with thrombospondin type 1 motif 1)
- AGR2 (anterior gradient 2, protein disulphide isomerase family member)
- ALCAM (activated leukocyte cell adhesion molecule)
- ANGPT1 (angiopoietin 1)
- ASCL1 (achaete-scute family bHLH transcription factor 1)
- ATP1A2 (ATPase Na+/K+ transporting subunit alpha 2)
- CALCA (calcitonin related polypeptide alpha)
- CALCB (calcitonin related polypeptide beta)
- CALD1 (caldesmon 1)
- CCNB2 (cyclin B2)
- CD69 (CD69 molecule)
- CDK5R1 (cyclin dependent kinase 5 regulatory subunit 1)
- CEBPD (CCAAT enhancer binding protein delta)
- CELF2 (CUGBP Elav-like family member 2)
- CH25H (cholesterol 25-hydroxylase)
- CHMP6 (charged multivesicular body protein 6)
- COL11A1 (collagen type XI alpha 1 chain)
- COL14A1 (collagen type XIV alpha 1 chain)
- CP (ceruloplasmin)
- CPE (carboxypeptidase E)
- CRISP3 (cysteine rich secretory protein 3)
- DDX17 (DEAD-box helicase 17)
- DHRS2 (dehydrogenase/reductase 2)
- DNAJC6 (DnaJ heat shock protein family (Hsp40) member C6)
- EPHA3 (EPH receptor A3)
- FGG (fibrinogen gamma chain)
- FLRT2 (fibronectin leucine rich transmembrane protein 2)
- FRZB (frizzled related protein)
- GABBR2 (gamma-aminobutyric acid type B receptor subunit 2)
- GARRE1 (granule associated Rac and RHOG effector 1)
- GATA3 (GATA binding protein 3)
- GFOD1 (Gfo/Idh/MocA-like oxidoreductase domain containing 1)
- GPATCH8 (G-patch domain containing 8)
- H2BC21 (H2B clustered histone 21)
- HHEX (hematopoietically expressed homeobox)
- IGFBP5 (insulin like growth factor binding protein 5)
- IGKV4-1 (immunoglobulin kappa variable 4-1)
- IGLL1 (immunoglobulin lambda like polypeptide 1)
- ITM2A (integral membrane protein 2A)
- JCHAIN (joining chain of multimeric IgA and IgM)
- KCNK3 (potassium two pore domain channel subfamily K member 3)
- KIF5C (kinesin family member 5C)
- LDOC1 (LDOC1 regulator of NFKB signaling)
- LGALS3BP (galectin 3 binding protein)
- LGR5 (leucine rich repeat containing G protein-coupled receptor 5)
- LMO3 (LIM domain only 3)
- MAGEA3 (MAGE family member A3)
- MAGEA6 (MAGE family member A6)
- MAP1B (microtubule associated protein 1B)
- MCOLN1 (mucolipin TRP cation channel 1)
- MFAP4 (microfibril associated protein 4)
- MGP (matrix Gla protein)
- NCAM1 (neural cell adhesion molecule 1)
- NEAT1 (nuclear paraspeckle assembly transcript 1)
- NID2 (nidogen 2)
- NKX2-1 (NK2 homeobox 1)
- NR3C1 (nuclear receptor subfamily 3 group C member 1)
- NRN1 (neuritin 1)
- P2RY14 (purinergic receptor P2Y14)
- PCP4 (Purkinje cell protein 4)
- PCSK1 (proprotein convertase subtilisin/kexin type 1)
- PDE4DIP (phosphodiesterase 4D interacting protein)
- PLA2G2A (phospholipase A2 group IIA)
- PPBP (pro-platelet basic protein)
- PSD3 (pleckstrin and Sec7 domain containing 3)
- RARRES1 (retinoic acid receptor responder 1)
- RTN1 (reticulon 1)
- S100P (S100 calcium binding protein P)
- SCG5 (secretogranin V)
- SELENOP (selenoprotein P)
- SFTPA2 (surfactant protein A2)
- SLC2A3 (solute carrier family 2 member 3)
- SNAP25 (synaptosome associated protein 25)
- SOBP (sine oculis binding protein homolog)
- SPP1 (secreted phosphoprotein 1)
- SSBP2 (single stranded DNA binding protein 2)
- STMN2 (stathmin 2)
- TBXA2R (thromboxane A2 receptor)
- TCIM (transcriptional and immune response regulator)
- TNC (tenascin C)
- TSPAN8 (tetraspanin 8)
- TXNIP (thioredoxin interacting protein)
- VAV3 (vav guanine nucleotide exchange factor 3)
- VDAC1 (voltage dependent anion channel 1)
- VSNL1 (visinin like 1)
- WASF3 (WASP family member 3)
- ZEB2 (zinc finger E-box binding homeobox 2)

Down-regulated or lower (44):
- MTERF3 (mitochondrial transcription termination factor 3)
- CDC20 (cell division cycle 20)
- SCGB1D2 (secretoglobin family 1D member 2)
- H4C3 (H4 clustered histone 3)
- EMX2 (empty spiracles homeobox 2)
- KIF14 (kinesin family member 14)
- PAPSS2 (3'-phosphoadenosine 5'-phosphosulfate synthase 2)
- CA2 (carbonic anhydrase 2)
- PDGFC (platelet derived growth factor C)
- FSTL1 (follistatin like 1)
- PSMB8 (proteasome 20S subunit beta 8)
- HLA-A (major histocompatibility complex, class I, A)
- PSPH (phosphoserine phosphatase)
- CXCL10 (C-X-C motif chemokine ligand 10)
- SCGB2A2 (secretoglobin family 2A member 2)
- ITGA6 (integrin subunit alpha 6)
- PODXL (podocalyxin like)
- AZGP1 (alpha-2-glycoprotein 1, zinc-binding)
- SLC6A8 (solute carrier family 6 member 8)
- SCD (stearoyl-CoA desaturase)
- CCDC86 (coiled-coil domain containing 86)
- TMSB15A (thymosin beta 15A)
- FIS1 (fission, mitochondrial 1)
- ANXA1 (annexin A1)
- LGALS1 (galectin 1)
- HLA-B (major histocompatibility complex, class I, B)
- TLE1 (TLE family member 1, transcriptional corepressor)
- TIMP1 (TIMP metallopeptidase inhibitor 1)
- CAPG (capping actin protein, gelsolin like)
- HACD3 (3-hydroxyacyl-CoA dehydratase 3)
- PLAAT3 (phospholipase A and acyltransferase 3)
- SCGB2A1 (secretoglobin family 2A member 1)
- TMEM158 (transmembrane protein 158)
- LAMC2 (laminin subunit gamma 2)
- FSD1 (fibronectin type III and SPRY domain containing 1)
- FABP4 (fatty acid binding protein 4)
- IL32 (interleukin 32)
- MRPS2 (mitochondrial ribosomal protein S2)
- RFC2 (replication factor C subunit 2)
- KIF20A (kinesin family member 20A)
- LAMA3 (laminin subunit alpha 3)
- RASGRP1 (RAS guanyl releasing protein 1)
- COG2 (component of oligomeric golgi complex 2)
- PROM1 (prominin 1)

Gene set: LJP005 PC3 24H-CYT387-10
